# STK33 knockdown 96h A375

Organism: Homo sapiens
Source: Enrichr library L1000 Kinase and GPCR Perturbations
Set type: genes differentially expressed after knockdown, knockout, mutation or overexpression of the named gene
Resource: https://clue.io/

Up-regulated or higher (300):
ABCD1, ACOT11, ACOXL, ADAM30, ADAM3A, ADCYAP1R1, ADM2, AGAP2, AGFG2, AGGF1, AKAP5, AKIRIN2-AS1, ANKS1B, ANP32A-IT1, ARHGAP1, ARHGEF11, ARPIN, ARSF, ARVCF, ASIC4, ATOH1, AVP, AVPR1A, B3GALT5, B9D1,
B9D2, BAIAP2, BAIAP2L2, BAIAP3, BBS9, BOK, BRD7P3, BRME1, C5AR2, C6orf47, CACNA1B, CACNA1G, CADM4, CAPN11, CCDC40, CCDC87, CCDC92, CDADC1, CDK5R1, CELF3, CFAP410, CFAP46, CHD4, CHPF, CHRNA4,
CHRND, CNNM1, CRACDL, CSF2, CTIF, CYLC1, CYP2F1, DELE1, DLG4, DMPK, DMWD, DNAAF1, DNAAF8, DNAH6, DNAI1, DNPH1, DOC2B, DOCK5, DOP1A, DPYSL4, DRC3, DRD2, DRD3, DRP2, DYRK1B,
E2F4, EEF1A1, EFCAB6, EFR3B, EMX1, EPB41L4A-DT, EPM2A, EPO, ERC1, ERC2-IT1, ESRRA, ESS2, ETHE1, ETV2, EWSR1, FABP2, FAM90A1, FASLG, FBXO38, FBXW10B, FCGR1A, FFAR3, FLJ20712, FN3K, FNDC8,
FOXB1, FOXC2, FOXL1, FSHB, GBX1, GDNF, GH2, GIGYF2, GLP2R, GNAO1, GNAT1, GPR135, GPR137, GPR162, GPR45, GPR68, GPR75, GRIK5, GRM7, GUCY2D, H2AC15, H6PD, HAGH, HCRTR1, HCRTR2,
HEXA-AS1, HEYL, HIPK2, HMX1, HOXA3, HOXD9, HTR4, IFT38, IFT54, IGHG1, IL12RB1, IL1RN, IL23A, IL9R, IQCK, IRGQ, IRS4, ITPR2, JAK3, JPH2, KCND3, KCNJ5, KCNK13, KDM8, KIAA1654,
KIR2DL3, KIR2DS4, KIR3DL1, KLHL35, KRT83, KSR1, LBX1, LFNG, LHB, LINC00474, LINC00588, LINC01558, LMAN1L, LOC729164, LPCAT4, LRFN3, LRRN2, LY6G6E, LYZL6, LZTR1, MAP2K5, MEF2D, MEGF8, MGAT3, MSH3,
MSI1, MTF1, MTMR8, MYO15A, MYO7B, NAA40, NDUFAF5, NENF, NHERF4, NHLH2, NIPAL3, NKX2-5, NOS1, NPHP4, NPY6RP, NR5A1, NXPH3, OMP, OR2F1, OR3A3, OR7E24, P2RX6, P2RY1, P4HTM, PAOX,
PAX7, PBXIP1, PCDHA5, PCDHB17P, PCDHGB5, PDGFB, PDHA2, PDK2, PEX16, PIWIL1, PIWIL2, PLA2R1, PMFBP1, PMS2P4, POMC, PPIL6, PRKACG, PRLH, PSG1, PSG7, RAB36, RAB3A, RAB40AL, RAP1GAP, RARS2,
RBMXL2, RCE1, RGS12, RGS6, RNF17, RPL7, RPS15, RRP12, RXFP3, SCIN, SEMA3D, SEMA7A, SERGEF, SERPINA1, SHANK2, SIK2, SIRT4, SLC12A3, SLC12A9, SLC25A42, SLC2A4, SLC49A3, SLC5A2, SLC6A7, SMAD6,
SOX15, SPATA31F2P, SPATA6L, SPEF1, SPTBN4, SRCAP, STAT2, SYDE1, SYF2, TAOK2, TAS2R7, TAS2R9, TBC1D29P, TBX1, TBX6, TECTA, THRA, TMEM238L, TMEM94, TNFRSF13B, TNIP3, TREH, TRPC5, TRPM8, TSGA10,
TSHB, TSKS, TSNAXIP1, TSPY1, TSSK2, TTC22, TTC38, TULP3, USB1, VAV2, VENTXP1, VN1R1, VPS11, WNT2B, WRNIP1, WSCD2, XRCC1, YWHAH-AS1, ZBP1, ZBTB17, ZIC4, ZNF358, ZNF446, ZNF696, ZNF771

Down-regulated or lower (300):
PHF24, CDK4, ABI3BP, ARF4, MAGEB4, TYRO3, GRSF1, COPS2, KIF22, TLE1, COL19A1, GIN1, AVL9, RPL9, ZCCHC4, CLOCK, COTL1, RAB14, DCAF13, STAB2, TMEM126B, ANXA7, MFN1, EZH1, AIMP1,
KCNAB3, NFATC1, CUL2, NME1, MPHOSPH6, CCDC177, PBRM1, FOXE3, CDK10, MOB4, OR7A17, THOC5, EDRF1, KIF2C, RPS15A, KCNA3, TNKS, HAT1, STK3, TRMO, ASAH1, BMP2K, PGRMC1, NUP93, RPS3A,
OR6A2, GATB, ULBP1, ANKRD55, METTL13, SBSPON, ADAMTS9, FAM224A, CEP72, SIVA1, GCNT2, IRGC, GGTLC2, USP33, DGCR11, APOE, RPAP1, NUP88, RAD54B, PKN2, PSMB1, CDK16, NSUN7, SENP5, TESPA1,
COIL, FNTB, CDKN1C, ODAD2, APOL5, ACSM1, EPB41, AOC2, TRAIP, GNAS, DUX4L8, REST, POLR2C, NOL12, MLLT10, RPSA, DYRK1A, NSD3, SLC30A3, PSMD5, FRAS1, RPS18, RMND5A, RPS20, DIDO1,
PSMB6, GYG2, PHF20, FOXN3-AS2, FOXA2, ARIH2, PPIE, ERP44, PRY, AGTPBP1, SLC26A6, GPKOW, CTNNA3, NR2C2, DLGAP1, KPNA4, ULK4, IL21, PEX3, LDHB, PFDN1, ABHD5, RCAN3, QTMAN, NRF1,
PCIF1, PADI4, MECR, SNRPA1, FBXW2, DNM1L, NR2F6, TEC, RGSL1, UTY, ARR3, CHMP1A, PRAMEF11, KRT35, BUB1, IL12A, CCL16, AFF2, CENPO, POLDIP3, G3BP2, EPS15, POLR2D, CAMKK2, RPLP0,
ASL, PPP1R2, KPNA3, OR1A1, DDX28, TBL1Y, SNRNP25, LPAR4, CST8, RPS6KC1, KIAA0087, CIDEA, SUPT20H, USP46, EXOSC2, OXCT1, SNX13, SCAND2P, DUSP12, RPL24, FUBP1, BTNL2, KPNA1, LOC100131825, ARNT,
SRSF10, RAB28, ASAP1-IT1, ZNF507, FAM66D, ASMT, LCMT2, CCNT2, ELP6, SPINT3, USP19, RPS6, SDHB, CZIB, KIR3DX1, ADPRM, ROR1, MKRN2, DRG1, C19orf73, SRSF7, SMAD9, UCP3, COX10, RNF24,
SAP130, OPRM1, KRTAP1-3, PPP1CB, FEZ2, ZNF76, RAC1, RAB1A, ARHGAP11A, ATAD5, F2RL2, IFNA21, ACOT9, CINP, RRP7A, CLTA, FNTA, CPSF6, KCND1, N4BP2L2-IT2, SNTB2, ZNF286A, OR11A1, FSHR, ABRAXAS2,
NUP54, YES1, RPS27, MUTYH, ZNF24, KLF12, PUM2, METTL4, GTF3C5, IFNA10, ING2, CNOT8, FEV, SUV39H2, LIPT1, CD28, PTCD2, DTNB, CSTF1, CACNG5, RBM12, TRPV5, MEPE, GTF3C3, MIOS,
CEP97, HNRNPA3P1, BNIP3L, CGGBP1, RIF1, P2RX2, MPZL1, DUS2, PTENP1, ZBTB5, RPL27, MAPKAPK5-AS1, RPS10, SMAD4, CAMK2G, INPP4B, RPS24, CRISP1, SNX6, DCAKD, KRT8P12, GLRX3, GTF2E2, NPC1, APPBP2,
DCLRE1B, CHAT, KLHL36, DLX6, SFRP5, CAPN6, POLB, PAXBP1, PSMC3IP, MAP2K4, MARCHF7, ATG10, FANCA, TXK, LOXL3, FOXO3, ARMC8, NCBP1, PARPBP, TTC4, NCKIPSD, NOL10, EEF1AKMT2, RFXAP, LOC157562
